Organism: Mus musculus
Source: Enrichr library TF Perturbations Followed by Expression
Set type: genes differentially expressed after knockdown, knockout, mutation or overexpression of the named gene
Resource: http://www.ncbi.nlm.nih.gov/geo/

Up-regulated or higher (158):
Eif4g3, Rps8, Smg9, Dcaf12l2, H1f8, Elfn1, Gipc3, Fbxo5, Mex3a, Fgl1, Naca, Hmgn5, Acap3, Slc25a38, Tubg2, Selenom, Gnb3, Uqcrh, Bop1, Fkbp2, Tmsb10, Shc2, Myom3, Gas5, Cep128,
Capn5, Lars2, PCDHB18P, Cox6c, Krtap6-3, Adgra2, Wdr6, Cct7, Ptprz1, Pigt, Tbc1d10c, Gsdmd, Clstn3, Prx, Prr5, Ssbp4, Tmem171, Ppp2r5b, Polr3k, Clk3, Rpl26, Actr1a, Sack1h, Csf2ra, Ccdc97,
Krtap5-1, Mybbp1a, Hlf, Sema6b, Hscb, Ctrb1, Timm8b, Prh1, Tapbpl, Snd1, Mavs, Sebox, Npffr2, Lztr1, Drd3, Cd70, Cmklr1, Hk3, Mast4, Saa1, Krtap4-6, Mcts1, Pin4, Lrp5, Rpl3,
Atp7b, Rab9, Sts, Itgb3, Pop4, Nosip, Gdap1l1, Ngb, Cldn15, Rsl24d1, P2rx4, H3f3a, Mtnr1b, Junb, Glt8d1, Krtap5-4, Guca1b, Sprr2b, Mid1, Kcna7, S100a1, Fam171a2, Vegfb, Dcps, Ccin,
Aars2, Wdr46, Itga7, Cftr, Exosc2, Ly6g5b, Gsc2, Fscn3, Pigq, Hspa5, Rps27a, Eva1b, Angel1, Lgals1, Rpl17, Cadm4, Pycr2, Ybx1, mt-Nd4l, Dop1b, Dyrk1b, Sec24c, Pcgf1, Dgka, Krtap9-1,
Cplx1, Crebl2, Snrnp35, Tle6, Snapc5, Cdkn2c, Eaf2, Prcp, Enox1, Fgf8, Miip, Htra2, Tatdn1, Tsr3, Timp4, Psme3, Samd10, Krtap21-1, Frs3, Pif1, Gipc1, Slc66a2, Rps24, Tbl1xr1, Rpl35,
Sdr42e1, Sult1a1, Krtap6-1, Upf3a, Mthfd1l, Irx4, P2rx2, Sprr2e

Down-regulated or lower (347):
Acadm, Acot7, Actb, Adck2, Adgrg1, Ak2, Aldh1a1, Aldh1l1, Aldh2, Aldoa, Ampd2, Angptl6, Ankrd10, Antkmt, Arf3, Arhgef1, Arl3, Arl6ip4, Arpc1b, Arpc3, Arrb1, Asrgl1, Atp5f1d, Atp5pd, B2m,
Bace1, Bola2, Brd4, Bsg, Calr, Capg, Capns1, Cbfb, Ccnd1, Ccnd2, Cd24a, Cd27, Cd63, Cd74, Cdc37, Cdc42, Cdk10, Cfl1, Cirbp, Clec2d, Cmc1, Cmtm7, Cnbp, Colq, Cope,
Coro1a, Cox4i1, Cox7b, Cradd, Scp2, Ctsd, Ctsw, Ctsz, Cxxc1, Dctd, Dctn6, Dgcr6, Dnajc7, E4f1, Edf1, Eef1b2, Eef2, Egln2, Eif3f, Eif4a1, Eif4b, Elof1, Elovl1, Elp2, Emd,
Eml2, Emp3, Erg, Ergic3, F11r, F2r, Fam50a, Fau, Fermt3, Fkbp8, Flot1, Fmnl1, Fnta, Fus, Gabarapl1, Gbp4, Gdi2, Glipr1, Glrx5, Gnai2, Gpsm3, Gpx1, Grina, Gtf3a, Gtf3c2,
GVINP1, H3c4, Haus3, Hcls1, Hdgf, Higd2a, Hint1, Hmox2, Hnrnpa1, Hsd17b10, Hspa8, Hypk, Icam4, Idh2, Idh3g, Ifi27, Ifitm1, Ifitm2, Ifitm3, Ikbke, Il17ra, Impa2, Ints9, Ipo13, Ipo9,
Irag2, Kazald1, Keap1, Klf9, Krr1, Krtcap2, Lamtor2, Lamtor4, Laptm5, Ldb1, Lgals9, Ly6e, Lyl1, Lzts2, Magoh, Man1b1, Map4k4, Mast3, Mcm5, Med7, Mfng, Mif, Mknk2, Mlst8, Morf4l1,
Mrpl12, Mrpl54, Mrps35, Mrto4, Mtfr2, Myl10, Myl12b, Ndufa13, Ndufa2, Ndufa3, Ndufa5, Ndufs2, Neat1, Nfe2, Nlgn2, Nlrc5, Nme2, Nmt1, Nop10, Npm1, Npm3, NR1I4, Nsfl1c, Nsmce1, Nt5c,
Nubp2, Nucleolin, Nup62, Nupr1, Orai3, Pabpn1, Park7, Pcbd1, Pdap1, Pdia3, Pdzk1ip1, Pfdn1, Pfdn2, Pfdn5, Pfdn6, Pfkl, Pfn1, Phb2, Pigq, Pim1, Pkm, Pnn, Pnp, Pold1, Polr2h,
Polr2j, Polr2l, Polr2m, Ppdpf, Ppia, Ppil1, Ppil2, Ppm1g, Ppp2ca, Prdx2, Procr, Prpf19, Prr13, Psenen, Psma6, Psmb1, Psmb10, Psmb4, Psmb8, Psmb9, Psme1, Ptbp1, Ptma, Ptpn18, Ptpn7,
Rab38, Rab8a, Rack1, Ralgds, Ran, Rbm10, Rbp1, Rcc2, Rgl2, Rgs1, Rhog, Rnf213, Rnf40, Rpl10, Rpl10a, Rpl13, Rpl13a, Rpl15, Rpl18, Rpl19, Rpl23a, Rpl24, Rpl28, Rpl29, Rpl30,
Rpl32, Rpl34, Rpl36, Rpl36al, Rpl37, Rpl37a, Rpl38, Rpl39, Rpl4, Rpl5, Rpl7, Rpl8, Rplp0, Rplp1, Rplp2, Rps10, Rps11, Rps14, Rps15, Rps15a, Rps16, Rps17, Rps18, Rps2, Rps28,
Rps29, Rps3, Rps5, Rps6, Rps9, Rpsa, Rrn3, S100a13, S100a6, Sbsn, Scarf1, Selenon, Sfxn3, Sh2b1, Shisa5, Sil1, Slc16a2, Slc24a5, Slc25a27, Slc25a28, Smarca4, Smpd1, Smyd2, Spg21, Spr,
Srgn, Sri, Srrm2, Srsf1, Ss18, Stk11, Suclg2, Sumo2, Sun2, Swi5, Tal1, Tap2, Tbrg1, Tecr, Tie1, Tle2, Tle5, Tln1, Tmem11, Tmem176a, Tmem176b, Tmem256, Tmem259, Tmem40, Tnfaip2,
Lcp1, Tpt1, Trim44, Trmt112, Tsc22d1, U2af1, Uba7, Ubald1, Ubb, Ubc, Ube2v1, Uba52, Ubtf, Uqcrb, Vamp1, Vamp8, Vat1, Vti1b, Wdr1, Wdr83, Zbtb12, Zcchc7

Gene list: TCF3 KO MOUSE GSE26788 CREEDSID GENE 1545
Study: GSE26788
